# Retinoic acid 444795 mouse GSE1588 sample 3632

Organism: Mus musculus
Source: Enrichr library Drug Perturbations from GEO
Set type: genes differentially expressed after treatment with a drug or compound
Resource: http://www.ncbi.nlm.nih.gov/geo/

Up-regulated or higher (250):
Rbms1, Aimp2, Idi1, H2ax, Rbfox2, Ctrb1, Mmp9, Rab5if, Ilk, Noct, Rhob, Psmd7, Cyth2, Tiparp, Ubb, Marchf5, Anp32b, Hoxb1, Cdkn2b, Txnrd3, Med27, Nrp1, Prmt2ip, Cdk2ap1, Marcksl1,
Pdcl3, Igf2bp1, Eif4a3, Nav2, Psmb6, Rpl18, Rps3, Tnrc6a, Psma4, Serpinh1, U2af2, Dlk1, Mlf2, Chtf8, Psmb5, Fabp5, Psma6, Cfl1, Crabp1, Ppp1r14b, Pdhb, Psma2, Rpl19, Arl4c, Hdgf,
Nudt4, Arf4, Pdgfa, Dnpep, Suclg1, Psma7, Cnn2, BC004004, Polr2l, Rhoc, Tpm1, Cct4, Slc38a4, Sf3a3, Gm6570, Etv2, Lpp, Cyp26a1, Plat, Jtb, Gas1, Rpl7a, Pgk1, Spsb1, Manf,
Rps11, Rps23, Ndufa5, Map1lc3b, Dhrs3, Romo1, Col5a1, Rassf1, Hoxa5, Csnk1g2, Yap1, Psmd4, Plin2, Pdlim1, Gsto1, Timm23, Psmb3, Rbp1, Sprr2j-ps, Actn4, Lta4h, Rpl34, Sumo1, Eya2, Ager,
Capns1, Lmo4, Dynll1, Col7a1, Sox4, Vamp8, Tln1, Gm11353, Atp5f1c, Txnrd1, Cox17, Cdk1, Pcbp1, Pdrg1, Ca2, Ppa1, Ptpa, Hspe1, Ctsl, Brk1, Crabp2, Sdhb, Sod1, Basp1, F11r,
Atp1b3, Tpt1, Rps6, Csnk1e, Cd151, Snx3, Errfi1, Rps26, Gstm5, Psmb7, Tsc22d1, Mrpl51, Uba1, Polr2a, Camk2b, Ndufs6, Mdk, Gpn1, Dnaja1, Ppdpf, Kdelr1, Shroom3, Svil, Slc25a4, Tubb6,
Inppl1, Pptc7, Tradd, Gm9222, Eif6, Dscaml1, Gm15772, Phf5a, Inpp5a, Cyc1, Rps5, Rpl21, Higd2a, Snrpb, Hspa5, Trir, Myl12a, Psmb4, Klf7, Unc50, Psma5, Skap2, Mtx2, Eno3, Csrp1,
Gnl3, Hoxb5, Wbp1l, Serpinf1, Bzw2, Rev3l, Arpc1b, Gpi1, Csn3, Ndufab1, Rnf141, Akr1a1, Bin1, Gtf2b, Pfdn6, Gstp1, Rps18-ps6, Igf2, Phlda3, Nr1h2, Itm2c, Ap1ar, Fzd2, Dhrsx, Rps10,
U2af1, Lrp1, Eng, Ptov1, Cox7a2l, Sft2d1, Bsg, Nes, Dnaaf10, Ddah2, Cdk4, Mfge8, Pmp22, Ube2v1, Arg1, Surf4, Ppia, Fkbp8, Hsp90b1, Traf4, Rpl41, Snrpd2, Meox1, Txn1, Eno1b,
Foxc2, Otud7b, Prpsap1, Med22, Polr2g, Cops8, Ei24, Cdkn1a, Epn1, Stmn1, Gpr50, Hoxa1, Nhp2, H19, Npm1, Tgfb1i1, Ran, Cxxc1, Rin2, Mdh2, Eif1b, Pbx1, Rabggtb, Plk3, Stmn4

Down-regulated or lower (350):
Uhrf1, Samm50, Ahcyl1, Uqcrq, Tram1, Anxa1, Thbs1, Gga2, Chchd3, Klf6, Tuba1b, Rpl13, Arl6ip1, Cltc, Vbp1, Hnrnpr, Fos, Lgals1, Cdc20, Col5a2, Selenoh, Slc3a2, Lsm14a, Atp5f1a, Slc39a7,
Smad1, Cachd1, Skp1, Psmb2, Ccn2, Fabp7, Tomm70a, Ywhag, Rrm2, Cited2, Eef2, Cul3, Lsm14b, Rnps1, Cnn3, Asns, Tkt, Srsf3, Sec13, Txndc9, Alyref, Nono, Ldha, Lamp1, Hnrnpl,
Minpp1, Gap43, Rcn2, Slc12a2, Rbbp4, Bcat1, Ppp2r5a, Eif3l, H3c2, Rgs16, Srsf2, Thumpd1, Cbx3, Hnrnpll, Ralb, Glo1, Park7, Sumo3, Ckb, Hsp90aa1, Pdha1, Atg12, Armcx2, Mthfd2, Tpbg,
Spata13, Slc2a1, Gm4354, Pkp4, Eif3j1, Msn, Lims1, Ube2g1, Ybx1, Mycn, Klhl9, Ctcf, Golm1, Wls, Arxes2, Actr2, Prkar1a, Ctps1, Clic4, H2az1, Bckdhb, Lin7c, Ier2, Vps35, Prpf6,
Septin2, Copb2, Jpt1, Set, Fbl, Tmed7, Nckap1, Marcks, Crip2, Nudt3, Sar1a, Cd81, Rps27rt, Psat1, Ndn, Septin7, Sqle, Nutf2, Pdcd4, Tra2b, Smc2, Bgn, Erdr1x, Smc3, Actr3,
Pdia4, Mcm3, Psme4, Gm10845, Hbb-y, Nr2f1, Ptp4a1, Ccna2, Lbr, Erh, Idh1, Srsf9, Fhl1, Lars1, Nisch, Rps15a, Coro1c, Ezh2, Zfand6, Arf1, Socs2, Prc1, Gadd45a, Cstf2, Qars1,
Elavl1, Tmed2, Maged2, Ywhaz, Ect2, Sin3a, Hmgn2-ps1, Gnai3, Hbs1l, Sox11, Prmt1, Eif4ebp1, Tubb3, Gpc3, Zfp281, Vcan, Akirin2, Rps16-ps2, Ssbp2, Itm2a, Acta1, Acta2, H3f3b, Zranb2, Csrp2,
Gtf2a1, Ttc3, Ptges3, Rars1, Rabac1, Myadm, Cbfb, Aurka, Sec61a1, Mcm7, Tubb5, Kctd12, Hif1a, GM20253, Rac1, Usp1, Top1, Tmsb4x, Cript, Rps7, Zfp644, Atxn7l3b, Strap, Sox2, Polr2m,
Krt8, Spns1, Sec11a, Id1, Rpa1, Ccnb1, Rpl6, Ewsr1, Ubp1, Bmi1, S100a6, Chd1, Stoml2, Sh3bgrl, Drg1, Eif2s3x, Cdk8, Slc1a4, Dstn, Prom1, Tuba1c, Eif3c, Mrfap1, Gnb2, Exosc7,
Sppl3, Morf4l1, Sf3b3, Ahnak, Prnp, Ipo5, Trim28, Cdkn1c, Slc7a3, Ssrp1, S100a10, Calm2, Eef1a1, Arglu1, Psme3ip1, Smim7, Slc39a6, Hdac2, Cd47, Sinhcaf, Lonp2, Nras, Pcnp, Fgf15, Cars1,
Rad21, Serpinb6a, Ranbp1, Ppp1cc, Schip1, Rbm3, Rars2, Macf1, Arf5, Rpsa-ps10, Cul1, Fyttd1, Rpl8, Hat1, Cetn3, Mest, Anapc5, Cadm1, Hsd17b4, Pcna, Hnrnph1, Vnn1, Zfp207, S100a11, Cdc42se2,
Capza1, Rack1, Ndufa9, Matr3, Rplp0, Vta1, Nde1, Cops6, Gng5, Csde1, Lmna, Gja1, Hnrnph3, Eid1, Iars1, Snx6, Slu7, Sypl1, Ndufs2, Csnk1a1, Capza2, Arih1, Tcf12, Tpi1, Stam,
Zmym4, Cog6, Itgb1, Hmgb3, Fkbp1a, Trim37, Ppp1cb, Glipr2, Fubp1, Hmgcs1, Smc4, Tnpo2, Spats2, Cct3, Oga, Actg1, Ipo11, Egln2, Qki, Tmod3, Elovl5, Tars1, Igf2r, Idh2, Cd24a,
Zic1, Rsl24d1, Sat1, Anxa2, Tmem123, Hnrnpa2b1, Fkbp5, Cpne3, Zfp36l1, Rpl37a, Hnrnpm, Ankrd1, Wdr1, Chek1, Mtpn, Psmc6, Kpna3, Hmgn1, Pabpn1, Efnb2, Hars1, Cdh2, Ptma, Nrep, Hspa8

Study: GSE1588
